# metixene-5018

Organism: Homo sapiens
Source: Harmonizome dataset CMAP Signatures of Differentially Expressed Genes for Small Molecules
Set type: small molecule perturbation
Association: gene-small molecule associations by differential expression of gene following small molecule perturbation
Measurement: gene expression by microarray

Increased expression (99):
A2M ADAM17 AKR1C1 APOBEC3B AQP3 ARTN ATF3 ATXN1 BHLHE40 BIRC3 CBLB CCNG2 CD44 CEMIP CEMIP2 CGA CHAC1 CHRNB1 CLCN6 CNTN1 CRKL CXCR4 CYP51A1 DDIT3 DDIT4
DNAJC12 DUSP4 EGR3 EIF4EBP2 ELL2 ETV5 GEM GLRX H2BC11 HBP1 HIPK3 HMGCS1 HMOX1 HSPA6 ICAM1 IFIT1 IFIT2 IFIT3 IL6R ING1 INSIG1 IRS2 ISG20 ITCH ITPR1
KLF2 KLHL24 LCOR LDLR LPIN1 MAFF MBNL2 MDM4 MMP13 MT1F MT1H MT1HL1 MT1X MT2A NAA80 NDRG1 NEAT1 NEU1 NUPR1 OASL PBXIP1 PHLDA1 PLAUR PMAIP1 PSPH
RNASE4 RPS6KA5 SAT1 SCD SEMA3B SLC17A5 SLC7A11 SLCO4C1 SMAD3 SOX9 SRCAP STX3 TENT5C TGIF1 TLR2 TNFAIP3 TRAK1 TRIM2 TRIO TSC22D3 TTLL7 ULBP2 WIPI1 ZNF516

Decreased expression (99):
A1CF, ALDH1B1, ANKEF1, APBB3, ASB6, ASTE1, BAHCC1, C1orf35, C1QTNF3, CA5BP1, CAMK4, CEP97, CHMP6, CHRM3, COPZ2, CRYBG3, CTPS1, CYP4B1, DDX31, DRC9, DUSP2, ECHDC3, EEF2KMT, EFNA3, EN2,
EXO5, FAM120C, FAM184A, FBXO4, FBXO46, FOXI1, FSTL3, GADD45G, GNA14, GNAZ, GPR21, HS3ST3A1, HTR1E, IFI27, IFT140, IFT54, KCNN2, KIAA0319L, KIF13A, LRP3, LRRC20, LRRC8E, LY6G5C, MAB21L4, MAP3K6,
METTL8, MFSD12, MRM1, MSX1, MYOZ3, NALF1, NHERF2, NISCH, NKAIN1, OLFML2A, OPN3, P2RY2, PAIP2B, PAOX, PARD6A, PODXL2, POLL, POLR1E, POP1, PTCD1, PTDSS2, RCC1L, RSPH14, S100A9, SCGB2A2,
SKI, SLC16A10, SLC47A1, SLC9A2, SLIT2, SNTA1, SPAG4, SPINK5, TAF15, THBS3, THNSL1, TMEM164, TPST2, TRAF2, TRAPPC14, TRIM45, TTC4, USB1, UTP20, VPS33A, VPS4A, XYLT2, ZNF747, ZNF862
